Set: Rnaseq Analysis Nr0B1 Lof GSE89569 3
Species: Homo sapiens
Database: Enrichr library RNAseq Automatic GEO Signatures Human
Study: GSE89569
Set type: genes differentially expressed between conditions of a GEO RNA-seq study

Up-regulated or higher (250):
ABCA1 ABCA7 ABHD12 ACER2 ACVR1B ADAM17 ADAM9 ADD3 AHR AK4 ANTXR2 APLP2 ARL5B ARRDC4 ARSD ASPH ATP2B4 ATP5F1D ATP7B B4GALT1 BCL6 BMP2 BTBD16 BTF3L4 BTG1
C1QTNF6 CACNA2D1 CALCOCO1 CCNG2 CD164 CD24 CD276 CD46 CD63 CDS2 CEBPD CFH CH507-42P11.8 CLDN1 CLIP4 CLN8 CMBL COBL COQ8A CRADD CXXC5 CYP51A1 DCP2 DDAH1 DECR1
DEPTOR DHRS7 DNAJB9 DNAJC16 DOCK5 DUSP4 EFNA1 EGLN3 EGR1 EIF3L ELMOD2 ENPP4 EPHB4 ERGIC3 ERRFI1 FAM107B FAM217B FAM222B FAM3C FAS FBXO22 FGF11 FOXQ1 FREM2 FRK
GAA GAB1 GABARAPL1 GABRE GALNT12 GALNT14 GATAD2B GLIS3 GNAI1 GOLM2 GPAT3 GPR108 GRHL3 GSKIP HBP1 HEXA HMGCR HMGCS1 HSDL1 HTRA1 HYAL1 ICAM1 IDH1 IDH2 IER2
IFNGR2 IGF1R IGFBP4 IGSF8 IMPACT INSIG2 IRF2BPL ITPR1 JUP KBTBD7 KCNMB4 KCNN4 KDM4B KIAA0513 KLF3 KLHL24 KLHL28 KLHL3 KSR1 LAMA5 LEPROT LGALS3BP LGMN LIMD1 LIPH
LITAF LMBR1L LRP10 LRP11 MAN2B1 MANBA MDM2 MEF2D MGST1 MIB1 MIDN MIGA1 MRFAP1 MT-ND3 MTMR3 MTMR9 MTRNR2L1 MTRNR2L4 MTRNR2L6 NCOA3 NDRG1 NEBL NEU1 NFIL3 NFKB2
NHLRC3 NOTCH3 NPTN NUMB OCIAD1 P4HA2 PAQR5 PCMTD2 PEDS1 PHLDA3 PIEZO1 PIGP PLAUR PLCL2 PLCXD2 PLD3 PLK2 PPP1R3D PRDM1 PRDX5 PSEN1 PSPC1 PTPN4 PUDP RBL2
REEP3 RIN2 RNF13 RNF152 RNF38 RP11-611O2.3 RPL7 RPS27L RTKN2 SARAF SEL1L3 SEMA3F SERINC1 SERINC3 SERPINB1 SLC25A36 SLC30A1 SLC35D1 SLC35E2B SLC35F5 SLC35F6 SLC39A9 SLC67A1 SLC9D1 SLFN5
SMOX SPATA18 SPRED1 SRGAP1 SRPRA STX12 STYX SVIL SYS1 TGFB1 TGIF1 TIMP2 TKFC TLCD3A TMBIM6 TMED7 TMEM41A TMEM59 TMEM63B TMEM64 TMEM68 TNFAIP1 TNFRSF10B TNFRSF14 TNRC18
TP53INP1 TRIM23 TRIM4 TSC22D3 TSPAN12 TTC19 TTN TUSC3 UBXN8 UGCG UMAD1 VAMP3 VEGFC VGLL4 VPS13C VRK3 WDR72 WFS1 ZBTB4 ZFAND3 ZMAT3 ZNF721 ZNF740 ZNF827 ZNF92

Down-regulated or lower (250):
METTL17, CDK2, POLR3A, KIF20B, MCM3, CHD5, MCM6, CLSPN, LUC7L3, CEBPZ, HPS6, NACC2, CD2BP2, GAR1, MRPL53, ZRANB2, SLC25A12, PFDN6, CLDND1, NCS1, CENPE, SNX8, SNRPB2, HTR1D, ZMYND19,
AGGF1, PUM3, SPATA33, SPDL1, WDR5, NR2C2AP, SEC22C, PLK4, PCNA, NUBPL, IL27RA, CDCA8, GTF2H2C, HNRNPC, WDHD1, SLC16A9, CMSS1, BPNT1, JMJD8, RPAP3, CFAP263, DCAF13, CANX, SLC29A1, PCBP4,
TRMT61A, SKA3, TTF1, HNRNPA3, ABRAXAS2, RBM28, PBDC1, NUP214, FGFR3, TACO1, ASAP1, DHFR, HNRNPH3, NCSTN, MITD1, NEMF, IMP4, UQCC4, EXOSC9, SNRPD1, UNKL, KNTC1, IPO4, DBF4B, AKT1,
BMS1, CNOT9, RAD51D, MRPL35, TUBGCP4, PAK1IP1, TEDC1, HNRNPA2B1, ABCF1, FBXW2, UBE2SP2, ESYT3, ARSB, MARCHF4, CARMIL2, NAB2, FOXJ2, BUB1B, C9orf78, DDX10, PTMA, NUP188, RP11-673C5.1, BCL2L2-PABPN1, HSPA12A,
MRPL49, RBBP5, NUP85, SMC4, ATAD2, ENDOD1, XRCC6, NIFK, NLRC5, LTV1, PDCD11, SNRPG, TCHP, ID2, AOPEP, GLTP, TOMM20, RP9, PPIH, CCDC66, ANKRD13B, COA1, RWDD1, CDC20, POFUT1,
MTFR2, USP7, MEA1, TOMM5, EIF2B3, IGFN1, TMEM18, RBM6, ZNF202, FAM131A, PLCB3, RNASEH1, PPP1R3F, RABIF, DNAJC8, AP000275.65, CHCHD3, DKK1, CDIN1, LARS2, DNMT1, TEX10, SAMD1, MYL9, HMGB1,
TUBA1B, TNFRSF12A, PPP6C, ARHGAP19, NAA35, ESF1, ANAPC1, BRCA1, PSMB5, UBE2S, SLC35B4, DYNC1LI2, GDF11, KANK1, CDCA5, IMPDH1, ATG16L1, GTSE1, ZC3H13, TTC5, ZPR1, LBH, NIBAN1, HNRNPDL, RRM2,
IVNS1ABP, PPAN, RBM39, MARK3, SCMH1, CDC45, GPATCH4, TRUB2, HNRNPR, RANBP1, NASP, SPINDOC, HNRNPD, PRMT5, TPX2, SRP19, PARVA, CARM1, COPS3, PNO1, XRCC2, BATF3, CDCA3, GLE1, SUCLG1,
PTGES2, TCERG1, PNPT1, MEST, TPRKB, PRPF4, MRTO4, MAGOH, NUMBL, NCBP1, TAF1A, PRMT3, CAMSAP2, IFT56, ARPC5L, CCDC14, CHTF18, MTRFR, C1orf35, DOHH, BCL2L2, AMOTL2, NDUFAF5, KIFC1, UIMC1,
L3MBTL2, FLNA, PPIL2, TRMT10B, RIOK2, HSPA1A, ZNF213, UROD, LIMA1, UQCC1, PRIM1, KNOP1, TMEM214, HNRNPU, TUB, NUP54, MKI67, MDC1, LRP8, NUCLEOLIN, GPS2, NOL8, HSP90AB1, NSRP1, FBXO5
